GSE149468 Fasting-8Hrs Mm PerigonadalWAT
Homo sapiens, Enrichr library Diabetes Perturbations GEO 2022

Study: GSE149468
Set type: genes differentially expressed in disease samples or models against controls
Resource: https://appyters.maayanlab.cloud/#/Gene_Expression_T2D_Signatures

Up-regulated or higher (197):
AADAC, ACSBG1, ADCY8, ADNP, AGBL4, AK7, AK9, ALDOB, ANKMY1, ANKS4B, ANO5, ANO9, ANXA13, AOC1, AP1M2, ARHGEF16, ARHGEF38, ASB11, ATP2C2, B4GALNT2, B4GALNT3, BBOX1, BPI, BSPRY, C9,
CALML3, CCDC121, CCDC146, CCDC150, CCDC187, CCDC40, CCKBR, CCL28, CDCP1, CDH1, CDH16, CDHR3, CDHR4, CDHR5, CELSR1, CFAP44, CFAP52, CFAP54, CFAP57, CFAP58, CFAP61, CFAP69, CFAP70, CFI, CIMAP3,
CLDN2, CLDN6, CLDN7, CLIC6, CLRN3, CROCC2, CTXN3, CUZD1, DAO, DAW1, DIO1, DNAAF19, DNAH10, DNAH11, DNAH12, DNAH5, DNAH6, DNAH9, DNAJC22, DNALI1, DRC12, DRC5, DRC7, DSG2, DSP,
DYDC2, EFCAB5, EGFL6, ELF3, ENO4, ENTPD8, EPCAM, ERICH2, ERICH3, ERLN, FAM131C, FAM167A, FAM216B, FAM81B, FBP1, FERMT1, FGFR4, FHAD1, FNDC7, FOXJ1, GALNT3, GIPC2, GJB1, GNGT1, GREB1,
GRHL2, HABP2, HNF1A, HNF1B, HNF4A, HYDIN, IGFN1, IGSF5, IHH, IQUB, IRX2, IYD, KCNG1, KCNJ16, KCNK1, KDF1, LAD1, LANCL3, LHX1, LRGUK, LRP2, LRRC34, LRRC43, LRRIQ1, MAB21L3,
MCOLN3, MFRP, MMP7, MPZ, MYO15B, NHLRC4, NLRP6, NOTUM, NPY2R, OCLN, PCDHGA2, PDZK1, PDZK1IP1, PKHD1, PKLR, PLB1, PLCH1, PLEKHS1, POU3F3, PRAMEF12, PROC, PRR29, PRSS56, PRSS8, RBM11,
REC8, RGS22, RNF43, RSPH14, RSPH4A, SCUBE1, SCUBE2, SERINC2, SIM1, SLC15A2, SLC22A1, SLC25A21, SLC27A2, SLC30A2, SLC34A1, SLC34A2, SLC39A4, SLC44A4, SLC5A9, SLC6A19, SLC7A9, SLC9A3, SORCS2, SOWAHB, SPAG16,
SPAG17, SPINT1, SRD5A2, STK32A, STPG1, SULT1C2, TEKT3, TEX26, TMED6, TMEM132B, TMEM184A, TMEM232, TMIGD3, TMPRSS4, TSNAXIP1, TTC21A, TTLL10, UMOD, USH1C, VIL1, VWA2, WNK2

Down-regulated or lower (167):
ARHGAP36, IGFLR1, GFAP, ACOXL, GABRR2, ELAVL2, EEF1A2, GDAP1, LUZP2, JPH3, GJB6, TG, OXT, ARPP21, UBL4B, CAMKV, CAMK2A, SHANK1, SDSL, GPR158, HAS1, PRR32, OTOP1, CELF5, GEMIN4,
ZNRF4, SLC5A7, HORMAD2, CDK5R2, TNNC2, GABRG2, LSM7, EPHA10, PRIMA1, FETUB, STPG2, JSRP1, NKX6-2, SYT4, FGF13, FOXG1, ETNPPL, ESM1, RNASE9, GP1BB, DAB1, TNNT3, CCDC184, UCHL1, PMCH,
DLGAP3, UBE2C, ATP1A4, MESP1, SMCP, CPNE6, RIT2, PKP1, SPAG11A, TNNI2, ODF1, SAA4, FABP7, DLX1, FITM1, TMEM130, GOLGA7B, CCK, SULT2B1, CES5A, CRISP1, S100A8, LRR1, SNAP25, VMO1,
ASTN1, SLC6A11, GAP43, ACSL6, FSTL5, PCSK1N, MSMB, CMTM5, BMP3, DDN, NRSN2, AFP, SCG2, SLC1A2, ARG1, RALYL, LELP1, GAPT, ERMN, KCNJ4, SST, PRM1, LCTL, VIP, PLPPR4,
RESP18, TPH2, CLHC1, S100B, MPPED1, DNMT3L, MAGEL2, SNCB, ASPHD2, NCAN, NRSN1, NEFL, NSG2, MAP2, CHST13, HSPB7, AMPD1, CRLF1, HS3ST4, SULT4A1, METRN, KRT14, ANO3, PNMA2, OMG,
PTPRN, CKMT2, TTC9B, GHRH, SERPINA12, VGLL3, CHGA, DUOX1, CCR3, GPX5, SPINK8, WFDC13, SLC39A12, NEFM, TMEM59L, ACTA1, RPS12, ELAVL3, FABP2, DIRAS1, LAMP5, AVP, NFE2, GABRD, PVALB,
MYT1L, KCNJ14, SYN1, AHSG, ADD2, SFRP5, GLRA1, CACNA1F, SPOCK1, ADAM7, LEAP2, PRM2, SIX3, S100A5, TAC1, CELF6, MYH4
